Gene set: Constitutive Nf-Kb Nik Soft GSE158479 1
Species: Mus musculus
Database: Enrichr library RNAseq Automatic GEO Signatures Mouse
Study: GSE158479
Set type: genes differentially expressed between conditions of a GEO RNA-seq study

Up-regulated or higher (250):
Abhd6, Adcyap1, Adora2a, Akirin1, Angpt2, Anxa5, Apoa4, Apobec1, Armc10, Art2a, Atxn10, BC021614, BC064078, Bcl2l15, Bend6, Bnip3, Bnip3l, Bsg, Calm2, Calr4, Capsl, Cbx3-ps1, Ccdc51, Ccl20, Cd24a,
Cd70, Cdc42ep3, Cetn4, Cfap20dc, Cfap276, Cfap298, Cfap45, Cfap74, Chac2, Ciapin1, Cib1, Cks1b, Cnn2, Cnn3, Col10a1, Cp, Cpa1, Crip2, Cryaa, Cstb, Ctnnd2, Ctsd, Ctsh, Ctsz, CU041226.1,
Cxcl16, Dapl1, Daw1, Dcstamp, Ddo, Defb30, Dnaja4, Dnajb1, Dpcd, Dpys, Dpysl3, Drc7, Dynlt1b, Dynlt3, Eif3s6-ps2, Eipr1, Enkur, Esm1, Fam162a, Fam47e, Fam89a, Fkbp4, Gadd45a, Gapdh, Gclm,
Gdf3, Glipr2, Gm10273, Gm10297, Gm10359, Gm12070, Gm12191, Gm12286, Gm12671, Gm12888, Gm14418, Gm14567, Gm19680, GM21961, Gm29519, Gm4217, Gm6316, Gm6637, Gm7336, Gm8276, Gm9104, Gm9385, Gnb4, Gng13, Gpr87,
Grhpr, Gsap, Gusb, H2-M2, H60c, Hcfc1r1, Hdac2, Hexb, Hprt1, Hspa4l, Hspe1, Htra4, Hvcn1, Ift22, Ift57, Il7, Iqcg, Irf6, Lactb, Ldaf1, Liat1, Lin28b, Lrriq1, Lurap1l, Lxn,
Ly6d, Macc1, Mal, Map1lc3a, Mcoln3, Med10, Mgarp, Mif, Mipep, Mkrn1, Mlf1, Mob4, Mogat2, Mpeg1, Mplkipl1, Mras, Mrpl9, Msln, Muc15, Muc20, Myl12a, Nelfe, Nfe2l3, Ninj1, Nkx2-3,
Nme5, Nrbf2, Nudt17, Nutf2-ps1, Osgin2, Mia, Pacsin3, Paip1, Pawr, Pdgfa, Pemt, Pgam1, Ggt1, Pgk1, Pgm2, Piwil4, Plb1, Plekhs1, Plppr1, Pls3, Plscr1, Pmaip1, Pno1, Pnpla8, Prap1,
Prelid1, Prkar2b, Psmd8, Ptpn2, Pwwp3b, Pwwp4c, Rab20, Raet1e, Ranbp17, Rarb, Rbbp8, Rec114, Reep1, Rims2, Rnf13, RP23-41B18.5, Rpgr, Rps7-ps3, Rragd, Rras, Rrm2, Rtn4, S100a11, Sccpdh, Serpina12,
Serpina9, Serpinb10, Serpinb6b, Ska2, Skint1, Slc25a4, Smim12, Snx16, Snx7, Spa17, Spag7, Spdl1, Spryd7, Stbd1, Stk26, Stx7, Sumo2, Syngr1, Syt8, Tagln2, Tbx18, Tmem117, Tmem123, Tmem176a, Tmem176b,
Tmem273, Tmem70, Tmsb4x, Tnip3, Tpd52l1, Tpi1, Tpm4, Tprg1l, Trim13, Trim55, Tspan6, Tubb2b, Tubb6, Txndc17, Ube2e2, Ube2f, Umad1, Vamp8, Vnn1, Vnn3, Xlr, Ywhaq, Zc2hc1a, Zfpm2, Zic5

Down-regulated or lower (250):
A4galt, Abcc6, Acan, Ackr5, Adam11, Adam33, Adamts10, Adamts2, Adamts7, Adcy4, Adcyap1r1, Adgra2, Adgrl1, Aplnr, Arhgef17, Arrb1, Artn, Axin2, Bgn, Boc, C130074G19Rik, C1qtnf7, C1ra, Cacna1c, Cacna1g,
Cadps2, Ccdc8, Cd300lg, Cdh11, Chd5, Chrd, Clxn, Cma1, Cmah, Col14a1, Col16a1, Col1a1, Col1a2, Col27a1, Col5a1, Col5a3, Col6a1, Col6a2, Col6a3, Col6a4, Col6a5, Cpa3, Crispld2, Cul9, Cyp11a1,
Ahrr, Cyp26b1, Daam2, Dclk2, Ddr2, Dipk2b, Dlg4, Dock2, Dock6, Draxin, Dsg3, Ece1, Efcc1, Egf, Lbp, Emilin1, Enc1, Erg, Esr1, Exph5, Fbln1, Fbxo10, Fezf2, Fgf23, Fgfr1,
Fosl1, Frmpd1, Galnt15, Galnt17, Gask1a, Gata2, Gfra2, Gli2, Gm10600, Gm17019, Gm21083, Gm5859, Gpc6, Gpr153, Gpr37, Gprin1, Grik5, Hmcn1, Hoxd9, Hspa12b, Iffo1, Igdcc4, Igf1r, Igfbp4, Ighv1-5,
Ighv1-54, Ighv1-69, Ighv14-2, Igkv12-98, Igkv14-100, Igsf10, Ikzf4, Il22ra2, Ints6l, Ism1, Itgb3, Jam2, Jarid2, Kcnb1, Kcp, Kera, Kif1a, Kit, Krt16, Lama2, Lgi4, Lgr5, Lipe, Loxl2, Lrg1,
Lrp3, Lsamp, Ltbp3, Lzts1, Map1a, Marveld1, Mcf2l, Mcpt4, Mfrp, Mid1-ps1, Mmp2, Mpp2, Mrc2, Mrgprb1, Mrgprb2, Mrgprf, Mrgprx1, Mrgprx2, Ms4a2, Mthfr, Nav1, Nfasc, Nfatc4, Nhsl2, Nlgn2,
Nlgn3, Nod1, Npr1, Npr2, Nr2f1, Nrip2, Numbl, Nynrin, Olfm2, Opcml, Palm, Pcdh17, Pcdhga10, Pcdhga3, Pcdhga4, Pcdhgb1, Pcdhgb7, Pcdhgc5, Pde7b, Pdgfra, Pdxk, Peli2, Phactr1, Phldb1, Pitpnm3,
Plac9, Plxna4, Pou6f1, Ppp1r3c, Ppp2r2b, Prelp, Prex2, Prune2, Ptch1, Ptgis, Rab11fip5, Rab44, Radil, Rapgef3, Rasgrp4, Reck, Rgma, Ric3, Rims3, RP24-152F23.5, Rxrg, Scarb1, Scn5a, Scube1, Selp,
Sema3g, Sema5a, Sema6b, Septin3, Serpina3n, Shank3, Shc2, Sim2, Slc12a7, Slco2b1, Slit3, Snai1, Sned1, Sorbs3, Sox6, Spock2, Ssc5d, Stard9, Stum, Svep1, Sybu, Syne3, Syngap1, Syt15, Syt7,
Tacr1, Tbx3, Tbx4, Tcf4, Tek, Tgfbr3, Thbd, Timp2, Tlr5, Tmem108, Tmtc1, Tns2, Tnxb, Tph1, Tpsab1, Tpsb2, Tspan18, Tub, Vat1l, Wasf3, Wipf3, Xkr6, Zcchc24, Zfp395, Zfp521
